Organism: Homo sapiens
Source: Harmonizome dataset LINCS L1000 CMAP Signatures of Differentially Expressed Genes for Small Molecules
Set type: small molecule perturbation
Association: gene-small molecule associations by differential expression of gene following small molecule perturbation
Measurement: gene expression by L1000 assay

Increased expression (25):
- 1060P11.3
- AEBP1 (AE binding protein 1)
- ARID5B (AT-rich interaction domain 5B)
- ASPN (asporin)
- CD55 (CD55 molecule (Cromer blood group))
- CLEC2B (C-type lectin domain family 2 member B)
- CXCR4 (C-X-C motif chemokine receptor 4)
- EFEMP1 (EGF-like fibulin extracellular matrix protein 1)
- EMP1 (epithelial membrane protein 1)
- H2BC8 (H2B clustered histone 8)
- LGALS8 (galectin 8)
- MYH11 (myosin heavy chain 11)
- NOP53 (NOP53 ribosome biogenesis factor)
- PAWR (pro-apoptotic WT1 regulator)
- PODXL (podocalyxin like)
- RGS5 (regulator of G protein signaling 5)
- SFRP4 (secreted frizzled related protein 4)
- SLC24A3 (solute carrier family 24 member 3)
- SPRY4 (sprouty RTK signaling antagonist 4)
- STXBP1 (syntaxin binding protein 1)
- TGFB3 (transforming growth factor beta 3)
- THBS4 (thrombospondin 4)
- TMEM204 (transmembrane protein 204)
- TPSAB1 (tryptase alpha/beta 1)
- TPSB2 (tryptase beta 2)

Decreased expression (17):
ADM AKR1B10 BNIP3 DDIT4 DHRS2 GCLM GJA1 IFIT1 IFRD1 IL13RA2 ITM2C PGAM1 PGM1 PSAT1 SRGN TIMM9 UCHL3

Gene set: BRD-A18328003_GDC-0980_HA1E_24_h_0.04_um
